Organism: Homo sapiens
Source: Harmonizome dataset LINCS L1000 CMAP Chemical Perturbation Consensus Signatures
Set type: small molecule perturbation
Association: gene-small molecule associations by differential expression of gene following small molecule perturbation
Measurement: gene expression by L1000 assay

Increased expression (233):
DPM3, OR7E24, STYXL1, APOBEC3G, VPS11, RTF2, COPS6, GPN1, MNDA, TMEM186, HOXC5, CISD1, CASP4, ITGA8, SECTM1, STAMBP, MRPL40, APTX, CASP1, VDAC3, NEB, AMOT, TAPBPL, CD160, GRM5,
TK1, MSRB2, DYNLRB1, GPR18, HLA-DRB6, PSMB9, NECAP2, LRRC17, FAM66D, S100A8, LDB3, TMEM144, DNPH1, ELOB, NDN, CLIC1, RCC1L, SORD, COPZ1, ERLIN1, KIR2DS4, SNRNP25, LPAR1, FRK, AARSD1,
DPAGT1, COA3, PSMB10, TMEM258, GZMA, BARX1, RAG1, GSTO1, LGR5, HEMK1, MMP1, PDE6B, IGSF6, COMMD9, FOXF1, THYN1, FADD, NFE2L2, IFT46, LMAN1L, MRPL11, TTC12, STYK1, DRAP1, UBE2L6,
VEGFC, KLRD1, TMEM62, OGFOD3, PLAAT4, HEXA, MZT2A, GZMB, SLC14A1, PRCP, IDO1, CCR2, CNP, SEC14L5, GNAL, PSMB2, CSN1S1, PYCARD, SUPT4H1, CNTN5, DERA, NEDD8, CST7, IGF2BP1, XPA,
CNR2, LRRC14, MEFV, GSS, TBX21, CCL5, MRPL48, TSC22D1, MGST2, ERGIC3, BRS3, VWA5A, BABAM1, NMBR, ARHGAP21, HSD17B11, IFT54, AKAP5, RFC2, SP110, NUDT1, EIF3I, IFNA16, FARP1, COX8A,
BCL2A1, AOAH, CDCP1, RPP30, ARHGAP25, ECI1, SP140L, HOXC11, EVA1B, CDC16, CYB561D2, LYZ, IL1B, ING4, INCENP, CD96, MYF6, GRIA2, ATP5MG, IFIT2, IFNA10, GTF2H5, OBP2A, S100A13, IL33,
PRKG2, ZNF835, ICE2, IQCH, HBZ, PPEF2, POLR2G, UBE2I, GSAP, SRBD1, TZMP1, KCTD14, DCTD, TWF2, TLR3, EYA1, NKIRAS2, KCNAB1, NCR1, TOR3A, AP3S2, CD8A, FAM114A1, MYL6B, SLC25A11,
POLR2C, DTNB, EIF3H, MRAP, DDO, XCL1, EIPR1, CD2, NALF2, PIN4, SNRPD3, CFAP68, TCTN3, FIS1, MOG, GZMH, GDI2, PTGDR, CTNNBL1, CCDC25, IFNG, GZMK, TRAPPC3, SNU13, KLRK1,
RNASEH2B, PAAF1, KLRB1, HYAL2, ISL1, FCGR3B, M6PR, DGKG, KLRC3, SLC1A2, TMEM134, TMEM121, CRTAM, CCDC85B, ARL6IP4, HLA-DMB, TTC4, KRT15, FAM204A, VPS35, SIL1, CLGN, MYL5, ZNF154, G6PC2,
FOXA1, NDUFS3, SMPX, CBY1, DEXI, FAXDC2, PLEKHA5, JAK2

Decreased expression (186):
PEPD, SYNE2, ARHGEF11, FMR1, MARCHF6, CHSY1, PANK3, SIN3B, DPYSL2, BICRA, SLC7A6, SUSD6, MYO9B, FBXW2, MEF2A, KATNIP, RBM25, ALDH7A1, RGS6, FOXN3, HNRNPAB, GOLPH3, PTPN21, USP32P2, ITSN1,
BICD1, GPC1, MEX3C, KIF21B, ASXL1, SH3BP5, PDZD2, TMEFF1, TRAK1, HACD2, PRL, ZNF354A, PDGFB, STAG3, RAB5A, HELZ, LZTS3, APBB3, UBR5, KHDRBS3, NUP210, SLC19A3, ZDHHC17, SGPL1, DMXL1,
ARID3A, TNXB, TARS1, PER1, GDPD3, ARHGEF18, EIF4G2, SLC8B1, CBL, MCL1, CETN3, OXTR, DAG1, SERINC5, SLC39A14, KPNA2, LGR4, FERMT2, SUPT6H, SPSB1, ELAVL1, TIMP2, CDV3, TMED10, AP1S2,
PELI1, PRMT2IP, BPNT2, PGAP1, HIF1A, BCAT1, ENTPD6, PCDHGC3, MAPK1IP1L, CPSF6, PAWR, TMPRSS2, GID4, DBNDD1, SOX3, HS6ST1, ATP2B2, ARID5B, TGM5, VCPKMT, INSR, KCTD13, NFATC2IP, SETD5, SERPINA5,
ARHGAP33, MOAP1, ZNF443, CCN2, SLC22A8, MBTPS1, CNOT6, CTTN, IL21R, CHD1, SS18, LDLR, TERF1, ATXN3, SEL1L, KTN1, CANX, TM2D3, TTC3, DAAM1, USP33, WRN, MACF1, TLK1, RUFY2,
VAMP7, RAB14, GAP43, SREBF1, EEIG1, PILRB, CAV2, CLN3, FZD3, AZIN1, KIF14, NPIPA1, BRPF1, MOCS1, SAP30L-AS1, MRTFA, VPS13B, CEP68, TRAPPC10, ZFAND5, NPR3, FKTN, FAM222B, MARK3, SERINC1,
HECTD3, MAGEA4, KPNA4, ABLIM1, SOX4, MAN2C1, SEMA3G, CLIP2, SLC25A46, MAGEA11, MIEF1, ALPP, CLCNKB, PDCD6IP, GRAMD2B, PHLPP1, FOXO1, VASH2, SRP9, CAPN5, FAM193B, ATRN, TAB2, ZFP36, PLIN1,
SLC30A5, TYK2, KLHL3, DAZL, FAM30A, NBEAL2, TET3, GLDC, MTMR9, MARK4, FAM131B

Gene set: BRD-K15940717
